Gene list: Coding silenced non cancer genes, PMC5627056 (Table1)
Species: Homo sapiens
Database: Enrichr library Table Mining of CRISPR Studies
Study: PMC5627056
Set type: hits from tables of published CRISPR screens

Genes (67):
CXXC4, DACT2, MLH1, KLF4, SOD2, DR4, PLCD1, SLFN11, BCL2L11, NKD2, RAD51B, BAX, RAD51, SFRP2, MBD4, RAD23B, XRCC5, NEIL1, ITGA2, HOXA10, HACE1, NUDT16, CDKN2A, CADM1, WRN,
SPINT2, RASSF1, ROR2, DACH1, SFRP1, RIPK3, XRCC3, CHEK2, ERCC1, FADD, BRCA1, VHL, MTHFR, OLFM4, HIC1, RB1, CDH11, ATM, WNT7A, FRZB, ZIC1, CD2, XPC, WNT5A, PTPRR,
TP53TG1, APC, ITGA5, KISS1, NDRG2, DUSP1, CBS, MAT1, ZIC4, CDO1, MGMT, DERL3, WIF1, OGG1, SOX1, RPRM, HHIP
